Gemcitabine
Homo sapiens, Enrichr library LINCS L1000 Chem Pert Consensus Sigs

Set type: genes differentially expressed after treatment with a drug or compound
Resource: https://maayanlab.cloud/sigcom-lincs/#/Download

Up-regulated or higher (246):
ABHD3, ABLIM1, ACADM, ACADVL, ACTA2, ADM, ADO, AEN, AKR1B10, AKR1C3, ANXA1, ANXA4, APOL1, AREG, ATF3, ATP10D, ATP6V1D, BHLHE41, BIRC3, BLCAP, BLNK, BTG2, BTG3, CA2, CADM1,
CALML3, CCL2, CCN1, CCN2, CCNE1, CCNE2, CCP110, CD52, CD69, CD9, CDC25A, CDC45, CDC6, CDK2, CDKN1A, CEMIP2, CENPU, CES2, CHAC1, CLTB, CLU, COL4A5, COL5A2, COX7A1, CRCT1,
CRYBG1, CSRP2, CSTA, CTSK, CXADR, CXCL14, CXCL8, CYB5R1, DDB2, DDX60, DGKA, DHRS2, DKK3, DNAJB2, DONSON, DRC9, DSG3, DTL, DUSP11, DUSP14, DUSP5, ECM1, EED, EGR1, EGR2,
EMP1, EPHA2, EPS8L2, ETHE1, F3, FABP4, FAM111A, FANCI, FAS, FDXR, FEN1, FEZ1, FGFR3, FHL1, FHL2, FILIP1L, FOSB, FOSL1, FXYD3, FZD6, GADD45A, GBP1, GCH1, GDF15, GEM,
GJA1, GPR87, GPX1, GSDME, GSTM3, GSTP1, HBEGF, HLA-B, HLA-C, HPGD, IER5, IFI27, IFI44, IFI6, IFT25, IL13RA2, IL1RN, INPP1, IRF7, IRF9, ISG15, ISG20, ITGB4, IVL, JUN,
JUNB, KLF4, KRT13, KRT14, KRT16, KRT17, KRT23, KRT5, KRT6A, KRT6B, LAMB3, LAMC2, LGALS3BP, LIF, LIG1, LIMA1, LIMK2, LY6D, LYPD3, MCM4, MCM5, MDK, MICALL1, MLLT11, MOXD1,
MX1, MYBL2, MYBPC1, MYH10, NAT1, OAS3, OPTN, PARP12, PCLAF, PCNA, PDLIM4, PEA15, PERP, PHLDA3, PI3, PIDD1, PKP1, PLAT, PLAU, PLK2, PLK3, PLS3, PLXNB2, PMAIP1, PNP,
POLE2, PPIF, PPL, PPP1R3C, PSMB9, PSMC3IP, PTGER4, PTGS2, RAD51AP1, RECQL, REG1A, RELB, RFC4, RGS2, RHOD, RND3, RPS27L, RRAD, RRM1, RRM2, RTP4, S100A2, S100A7, S100A8, SAMD9,
SCGB2A1, SDC1, SDC4, SEL1L3, SERPINB2, SERPINB5, SESN1, SFN, SGK1, SIK1, SLC20A1, SLC25A4, SOX9, SPINK1, SPRR1A, SPRR1B, SPRR2B, SPRR3, TACSTD2, TAP1, TAX1BP3, TGFA, TIGAR, TJP2, TMEM106C,
TNFAIP3, TNFRSF10B, TNFSF10, TOB1, TP53I3, TP63, TRIM22, TRIM29, TST, TUBB2A, TUBB6, TUFT1, TYMS, UBE2A, UPP1, WEE1, ZBED2, ZDHHC11, ZMAT3, ZNF185, ZWINT

Down-regulated or lower (239):
ABCA3, ABCC4, AGAP1, ALAS2, ALPL, AMD1, ANKRD10, ANP32A, ANP32B, APEX1, APOA2, ARHGAP11A, ARID1A, ARL6IP1, ASCL1, ASPM, AURKA, AUTS2, AXIN1, BCAS3, BCLAF1, BICRAL, BIRC5, BUB1, C1QA,
C1QB, CANX, CARM1, CCNA2, CCNB1, CCNB2, CCNF, CCNI, CCT6A, CD14, CD163, CDC20, CDC25B, CDCA3, CDKAL1, CDKN3, CENPA, CENPE, CENPF, CGA, CHD7, CIRBP, CIT, CNOT7, CP,
CPS1, CREB3L2, CSF1R, CUX1, DEPDC1, DLGAP5, E2F5, ECPAS, EHMT2, EIF3E, EIF3H, EIF4B, ELANE, ENG, ENO1, ENPP2, EPCAM, FAM13A, FAM171A1, FASN, FBL, FCGR2A, FOLR1, FOXJ3, FRAT2,
FXR1, FZD2, G3BP1, GAL, GDI2, GLUL, GSPT1, GTF2I, GTSE1, HBD, HEY1, HMG20B, HMGB2, HMMR, HMOX1, HNRNPA2B1, HNRNPM, HNRNPR, HPCAL1, HSD17B11, HSP90AB1, HSP90B1, HSPA1A, HSPA8, HSPD1,
IARS2, IGFBP1, IGFBP5, IMPA2, IMPDH2, INSIG1, INSM1, IRX5, JADE2, JARID2, KIF14, KIF18A, KIF20A, KIF23, KIF4A, KPNA2, KYNU, L1TD1, LAPTM4B, LARP1, LBR, LDB2, LEPR, LIMCH1, LIN28A,
LMNB1, LPCAT1, MAGEA12, MAGEA3, MAGEA6, MARCKS, MAZ, ME1, MNDA, MS4A3, MS4A4A, MTDH, MYC, MYCN, MYLIP, NANOG, NBEA, NDC80, NEK2, NETO2, NHP2, NME4, NPM1, NQO1, NR2F2,
NTHL1, OLFM1, PBK, PCBP1, PCGF1, PCOLCE2, PCSK1, PDE2A, PGK1, PIMREG, PIR, PITPNC1, PLCB1, PLIN2, PLK1, PODXL, PPP1R14B, PPP2R5C, PRKCB, PRMT1, PSRC1, PTMS, PTP4A2, PTTG1, PYCR1,
RAB20, RAD21, RAP2A, RBMX, REPIN1, RHOBTB3, RMND1, RNASE6, RNASET2, RNF130, RPL14, RPL36AL, RREB1, RSL1D1, RSL24D1, SATB2, SCD, SEH1L, SEMA4C, SEPHS1, SET, SFPQ, SINHCAF, SLC25A6, SLC7A11,
SLIT2, SMARCE1, SNRPA, SRP72, SSBP3, ST6GAL1, TARP, TBC1D16, TBC1D30, TBCD, TBL1X, TBL1XR1, TENT5A, TFPI, TGFBR2, TIMP3, TKT, TNC, TNNT1, TOMM20, TOP2A, TOP2B, TPM4, TPX2, TRIM28,
TRIM44, TSEN2, TTK, TXNRD1, TYROBP, UBE2C, UBE2S, USP7, VSIG4, WT1, XYLT1, YWHAZ, ZMYM3, ZMYND8
